Organism: Rattus norvegicus
Source: Enrichr library DrugMatrix
Set type: genes differentially expressed in rat or human cells and tissues after a compound
Resource: https://ntp.niehs.nih.gov/drugmatrix/

Up-regulated or higher (311):
Cyp3a23-3a1, Sec22b, Ccl2, Slc25a3, Urm1, Rnh1, Jup, Cyp2c11, Cox17, Nsdhl, Ccn2, Dhrs1, Hmox1, Psmd2, Psmc5, Bsg, Ppp1cc, Sult1e1, Eif4ebp1, Baat, Asns, Myh9, Atp6ap2, Manbal, Nedd4,
Eif2s2, Ppp1ca, Nob1, Snapin, Sod1, Skap2, Adh1c, Pdk1, Grpel1, Rras, Ugp2, Atp5mc2, Dnase2b, Son, Clu, Cast, Nudt18, Mfge8, Prcp, Ngdn, Akr1b15, Nupr1, Prps1, Zfp655, Acta1,
C17h6orf62-ps1, Pgam1, Sdf2l1, Map2k1, Rexo2, Odc1, Cyp2c6, Ciapin1, Ppif, Tfg, Dars1, P4hb, Ndufaf8, Cdkn1a, Herpud1, Hacd2, Plcg1, Ugt2b15, Dnajc3, Sdhd, Fam120a, Banf1, Commd10, Cisd3, Pgk1,
Tat, Crem, Kti12, Dus1l, Mgst1, Srm, Vps29, Pccb, Lcn2, Abcf1, HSD3B, Smim14, Maml3, Dmac1, Acad8, Fam107b, Tmem223, Map2k5, Gadd45a, Azgp1, Tmbim6, Psmd13, Rpl39, Bzw1, Yipf5,
Cyp2e1, Reep6, Txndc12, Fkbp1a, Pck1, Mrps5, Epcam, Plekhb2, Ppp2r1b, Hspa8, Snw1, Ppa1, Gsta2, Tmed2, Slc66a3, Fam3a, Dot1l, Sumo3, Pmpca, Cavin3, Zfp36l1, Adprs, Rnps1, Hspa5, Ube2j1,
Bloc1s2, Ube2f, Ldha, Degs1, Pdrg1, Serpina3m, Bpnt1, Atf3, Plg, Ca2, Gstt3, Slc48a1, Itm2c, Pnp, Arpc1b, Hadhb, Armc10, Kcna2, Manf, Isyna1, Sec11a, Gc, Ifrd1, Agt, Spp2,
Acsl4, Apcs, Mgmt, Coa5, Cox5a, Adora3, Mrfap1, Aox1, Trnt1, Ccng1, Nrbp1, Cdc50a, Eif2s1, Ostf1, Npm1, Sec11c, Orai1, Srxn1, Txn1, Ugdh, Lgals3, Rpl10a, Tprg1l, Atp1b3, Gdi2,
UGT1A6, Lamtor1, Hmg20b, Plaa, Shmt2, Taldo1, Pah, Cyp3a18, Gnai3, Plat, Usp3, Pttg1ip, Fgb, Eif5, Mrpl52, Prdx2, Mtor, RGD1561181, Dnajb9, Bri3, Ak3, ARD1, Dstn, Slc16a1, Psmb7,
Lamp1, Nit1, Rpl6, Akr1d1, Ebp, Fam98a, Gabarap, RGD1565157, Comtd1, Gclm, Serp1, Tmem41a, Myadm, Pmm2, Tubb5, Prph, Lsr, Creld2, Inhbe, Col18a1, Apoc1, Rhog, Ctsl, Naxe, Ywhag,
Pdlim1, Npc2, Pdia4, Psmb3, Echs1, Srsf5, Psmc1, Sars1, Ap3m1, Cpb2, Arl8a, Hsd3b7, Atp6v0b, Mat1a, Scamp4, Dio3, Apoa5, Ubl4a, Apoa1, Polr2g, Sc5d, Bmp1, Emc6, Msmo1, Ndufb11,
Ca3, Uso1, Rack1, Adm, Ndrg1, Pdlim5, Cuta, Dusp2, P4ha2, Lsm8, Tmem205, Emc3, Ces1c, Tpt1, Ptgr1, Thada, Trak2, Tmem14c, Cisd1, Mag, Mrps18b, Rpl12, Mrps24, Copb2, Rex1bd,
Eef1g, Btg2, Higd2a, Atp5po, Pecr, Vps25, Orm1, Khk, Sae1, Acta2, Ephx1, Psma1, Pla1a, Hprt1, Slc3a2, Dsp, Gstm1, Gsta3, Gstp1, Pts, Urah, Churc1, Ctsd, Slc39a4, Sptbn1, Hpn,
Cope, Sdhb, Ufsp2, Casp4, Slc2a2, Slpi, Psmd11, Furin, Tceal9, Tuba1b

Down-regulated or lower (289):
A2m, Aasdhppt, Aatf, Abhd2, Acaa2, Acadl, Actr10, Adtrp, Afg3l2, Auh, Agrn, Akr7a3, Akt1, Alb, Aldh3a2, Aldh6a1, Ammecr1l, Ankrd13c, Anp32a, Anxa5, Apoa2, Apoe, Arhgap8, Arl2bp, Arl8b,
Atp2b1, Atp5f1a, Atp5f1c, Atp5mc3, Atp6v1f, Bcap31, Bckdhb, Bkgd, Bnip3l, Btbd1, Bud31, C13h1orf115, C2, C9, Carhsp1, Cdc42, Cdh1, Cdh17, Chchd3, Chmp5, Cidea, Clns1a, Clta, Cmtr1, Commd8,
Comt, Cops6, Cops9, Cp, Cpd, Cpsf3, Cstb, Ctnnal1, Ctsf, Cul3, Cxxc5, Cycs, Cyp1a2, Cyp26b1, Cyp2c22, Ddx27, Decr1, Dnaja2, Dnajc8, Dnpep, Dusp3, Dync1i2, Ebpl, Echdc2, Efr3a,
Ei24, Eif3a, Eif4g2, Eif5b-ps1, Emc10, Enc1, Ergic1, Erlin1, Esd, F5, Fam162a, Fetub, Fth1, Fundc1, Gbe1, Glod4, Glod5, Glul, Gpat4, Gspt1, Gtf2h5, Gypc, Havcr1, Hdhd5, HIAT1,
Hmgn1, Hnrnpm, Hp, Hsd17b6, Hspe1, Il10rb, Ipo7, Irf7, Kank1, Klf6, Kmt5a, Kpna3, Krcc1, Lamp2, Lamtor2, Larp4b, Ldhal1, Lhfpl6, Lhpp, LOC100910973, LOC685548, Macir, Mal2, Map3k12, Mdh2,
Memo1, Mfn2, Mier1, Mpc1, Mpnd, Mrpl16, Mrpl43, Mrpl53, Mrps12, Mrps23, Mrps30, Mrps35, Mrps7, Msl3, Msrb1, Mtdh, Mtx2, Mxd4, Ndufa5, Nedd8, Nek9, Nfe2l2, Cbfb, Nipsnap3a, Nlgn2,
Nme2, Nr0b2, Nrep, Nsun2, Oas1k, Odf2, Osgin1, Pabir1, Pacc1, Palm2akap2, Park7, Pcbp1, Pdpk1, Pef1, Pfdn5, Pgap6, Plpbp, Plpp2, Pon2, Popdc2, Ppfibp1, Prr13, Psma4, Psma5, Psmb10,
Psmb4, Psmd6, Psme1, Psme2, Psme4, Ptcd3, Ptpn11, Pyroxd2, Rab5if, Rad23b, Ran, Rarres2, Rbbp6, Rbbp7, Rbis, Rbp1, Reln, RGD1563521, Rhoa, Rhoc, Rnase4, Rnf130, Rnls, Rpl10, Rpl21,
Rpl23, Rpp14, Rps11, Rps17, Rps19, Rps20, Rps6, Rps8, Rpsa, Rrp7a, Selenof, Selenop, Selenow, Serpina11, Serpina3c, Serpina3n, Serping1, Sf3b2, Sft2d2, Shfl, Slc40a1, Slc4a4, Snrpb, Snrpel1, Snx2,
Soat1, Sod2, Sox4, Srrm2, St3gal6, Stat3, Stk38, Stt3b, Sub1, Sult1a1, Swi5, Sypl1, Tacr1, Tagln, Tagln2, Tardbp, Tbca, Tceal8, Tes, Tfrc, Tgif1, Tgm2, Tgoln2, Timm10, Timm13,
Tm4sf4, Tm9sf2, Tmed9, Tmem150a, Tmem183a, Tmem65, Tnfaip1, Tram1, Trappc13, Tsc22d4, Tsen34, Ttn, Tubb4b, Uba2, Ube2b, Ube2g2, Ube2l6, Ube2z, Ubl3, Ubxn6, Uhrf2, Uqcrh, Usp18, Vangl1, Vdac3,
Vegfa, Vmp1, Vps51, Vtn, Washc3, Wbp1l, Wbp2, Wdr77, Wfdc2, Wsb2, Ybx3, Zc3h15-ps3, Zfand6, Zfp260

Set: Didanosine-500 uM in DMSO-Rat-Primary rat hepatocytes-0.67d
